# BRD-K12929741

Organism: Homo sapiens
Source: Harmonizome dataset LINCS L1000 CMAP Chemical Perturbation Consensus Signatures
Set type: small molecule perturbation
Association: gene-small molecule associations by differential expression of gene following small molecule perturbation
Measurement: gene expression by L1000 assay

Increased expression (166):
ZNF148 ZNF174 SEMA4C SOCS3 C11orf68 C1R GUCY1A1 SLC11A2 CIAPIN1 CTCF EGOT ZNF768 OBP2A HAAO S100PBP GATA1 UROD PLEKHF1 POLR3B BCL2L1 CUTA HBD RDH14 P3H3 ZNF544
DCUN1D1 TLL2 SESN1 KLF1 TMEM39B UBA7 CCL4 TRMT1L GZMB SRD5A3 PSMB10 SIRT5 IFITM2 CSTF1 MRM2 CFB KEAP1 ZBED1 HERC6 BICRAL PSMB2 TIMM17B F10 KLK3 CHST12
NUDCD3 ZMYM3 GTF3A ALAS2 VPS52 NUP42 REXO4 YARS2 IFITM1 TRIM32 HOXA10 ZMYM1 TRIM58 ESR1 CDK13 CAMKK2 PDZRN4 PIGQ BPIFA1 PHLDA3 ANP32B DPT BRD3 PIGV C1orf174
URGCP UMPS CXCL2 IFIT3 LARS2 ANKRD40 KRT13 NDUFS6 NUDT1 FAHD2A STATH MEPCE GFOD3P TMEM121 RABGGTA GZMH PSMB9 CXCL6 CCNE1 AURKA LCN2 ISLR PPM1H INTS6 KRAS
CXCL1 PRRX2 IL1RN DUSP13B PLEKHA5 TMEM177 UTP25 MEIS2 ZFP64 PSPC1 TBL1Y HEMK1 PHF20 C3orf18 CSTF2T RCC1L FCGR3B AGBL5 CDKN1B ZNF76 TSKS HTR2C NCBP3 PF4V1 TNNT3
P2RY6 CPT2 TSBP1 ISL1 C1orf216 NCR1 THG1L MME HGFAC CYP7B1 MYO19 INTS5 ZNF623 BABAM1 MCM6 LCMT2 HBBP1 RTP4 ZBTB22 PSTPIP2 ZIC4 AFG2B PARN DOLK PART1
ELF3 ZNF606 SKIC2 LYPD1 MUC16 SPTBN4 GTF3C2 THAP3 CTAG2 DUT URM1 ARPC1B HCP5 SPTA1 KIF18B AKAP5

Decreased expression (177):
RAB3GAP2, UTRN, MAPRE2, ST3GAL5, VAMP7, GIT2, IDE, EML4, HSP90AA1, RO60, MAN2A1, CEBPG, CCL14, RAB1A, CNTNAP1, GNA13, GABPA, DNAJC10, NOLC1, PRNP, HSP90B1, SPAG9, GLUD2, SPTLC2, MAP3K1,
FLNB, AP3B1, OGA, IGFBP5, USP34, KDM5B, CANX, TRAM1, VPS13D, ELAVL1, KIDINS220, SEL1L, AKAP13, FGD6, SLC1A4, GFPT1, WDR48, APOE, IKZF5, ARHGAP32, PDE8A, USP16, MAP3K2, ID2, SMOX,
PLIN4, EZR, KCTD20, PPARD, SEC63, MARK3, MARCHF3, CTNNA1, RNFT1, APH1A, GRK2, EXOC5, CARS1, PER1, MIR22HG, TRIM25, DDX21, MYO1B, RNF13, RPGR, CD164, LGALSL, SCAMP1, CGGBP1, HAPLN1,
GSN, PDK4, SMPD3, ARHGAP12, LRRFIP1, STK24, UBXN7, GRB14, LIMD1, ITGA6, TLE3, NHERF1, CMKLR1, PDIA5, RAB5C, PIN1, DOP1B, RSL24D1, MEF2A, TASOR2, CHKA, NACA, JOSD1, IL1R2, AHCYL1,
SDC2, BAALC, FKBP5, SH3BP5, HIPK3, HERPUD1, SERINC1, SH2D1A, ME2, ACOT7, USP9X, NMB, HACD3, ANKHD1, GAS7, GMCL1, TAOK3, SF3B4, GNAI3, KRT20, DSTN, RPS6KB1, PROSER1, PRKAG2, AKAP17A,
ACLY, ARHGEF18, SRSF10, CHMP2B, TSC22D3, MCOLN3, FAR2, ASPH, ZNF654, CHRNA5, ANKFY1, ATP1B2, SCARB2, FNTB, PI4KA, PDIA6, FNDC3B, SCAPER, CTDSP2, MTSS1, NUMB, GORASP2, GLRX, DHCR7, TMOD3,
DLG1, KCNN3, MCL1, RPS6KA3, YY1, KLF3, AFF4, MGST3, KPNA4, SGK2, PLP1, SCD, TPP2, LRP8, RGS20, CDK2AP2, TTC3, LSM14B, TAF4B, DNAJB9, HPCAL1, PRSS3, PIK3CA, AFF1, RNF24,
GNS, CBX4
